# CPC013 PC3 6H-st012525-10.0

Organism: Homo sapiens
Source: Enrichr library LINCS L1000 Chem Pert
Set type: genes differentially expressed after treatment with a drug or compound
Resource: https://clue.io/

Up-regulated or higher (33):
- ACAA2 (acetyl-CoA acyltransferase 2)
- ADH5 (alcohol dehydrogenase 5 (class III), chi polypeptide)
- APOE (apolipoprotein E)
- AQP1 (aquaporin 1 (Colton blood group))
- ARHGEF3 (Rho guanine nucleotide exchange factor 3)
- ATF1 (activating transcription factor 1)
- ATP5F1D (ATP synthase F1 subunit delta)
- ATXN10 (ataxin 10)
- B4GALT4 (beta-1,4-galactosyltransferase 4)
- BCKDK (branched chain keto acid dehydrogenase kinase)
- CAMTA1 (calmodulin binding transcription activator 1)
- CCND1 (cyclin D1)
- CCR9 (C-C motif chemokine receptor 9)
- CDH3 (cadherin 3)
- COL4A3 (collagen type IV alpha 3 chain)
- DICER1 (dicer 1, ribonuclease III)
- DNAI2 (dynein axonemal intermediate chain 2)
- DYNC1LI2 (dynein cytoplasmic 1 light intermediate chain 2)
- EMC7 (ER membrane protein complex subunit 7)
- HLF (HLF transcription factor, PAR bZIP family member)
- HNRNPH3 (heterogeneous nuclear ribonucleoprotein H3)
- LHX2 (LIM homeobox 2)
- LOC220594
- MSX1 (msh homeobox 1)
- NPEPL1 (aminopeptidase like 1)
- PHKB (phosphorylase kinase regulatory subunit beta)
- PKLR (pyruvate kinase L/R)
- RAP1GAP (RAP1 GTPase activating protein)
- TALDO1 (transaldolase 1)
- TGOLN2 (trans-golgi network protein 2)
- WNT7A (Wnt family member 7A)
- WSB2 (WD repeat and SOCS box containing 2)
- XRCC4 (X-ray repair cross complementing 4)

Down-regulated or lower (7):
- AMDHD2 (amidohydrolase domain containing 2)
- ARMH3 (armadillo like helical domain containing 3)
- ATXN7L1 (ataxin 7 like 1)
- B4GALT3 (beta-1,4-galactosyltransferase 3)
- BLOC1S1 (biogenesis of lysosomal organelles complex 1 subunit 1)
- CHD8 (chromodomain helicase DNA binding protein 8)
- MAPKAPK2 (MAPK activated protein kinase 2)
